GSE163282 12 V 5 ASPIRIN HUMAN
Homo sapiens, Enrichr library RummaGEO DrugPerturbations 2025

Study: GSE163282
Set type: genes differentially expressed after treatment with a drug or compound
Resource: https://rummageo.com/

Up-regulated or higher (18):
CALML6, CBFB, DEUP1, FLT3, GLI2, H2AC20, HS3ST3B1, LRFN1, MAD1L1, MOXD1, MTCL2, MYOF, PTBP1, SCNN1G, SERBP1, SMKR1, SPON1, ZFP42

Down-regulated or lower (22):
SCTR ANAPC11 MAP3K19 HMX2 ADAMTS2 MMUT ATP6V0A4 IMPA1 HRK APCDD1L HMX3 OR7D2 AQP7 P4HA3 TRIM73 EYA1 LRRC74B CASP7 SUCLG2 WNT3A HSFX2 ITIH2
